Genes Down-Regulated In Human Microglia During Aging PMID28671693
Mus musculus, Enrichr library HDSigDB Mouse 2021

Study: PMID:28671693
Set type: gene signatures collected for Huntington's disease research
Resource: https://www.hdinhd.org/

Genes (315):
Robo2, Utp6, Araf, Rph3a, Acin1, Cfb, Ipcef1, Lpin2, Tmem132b, Cacnb2, Coro1a, Ccm2l, Rims1, Rttn, Adam17, Sirt2, Eif5a2, Apoc2l, Madd, Qrfp, Abr, Morn1, Shank3, Map1a, Adam23,
Parp16, Cfd, Htra1, Lipa, Nefl, Gpcpd1, Cotl1, Lpar1, Pak3, Tcim, Ntrk2, Prlhr, Fbxo17, Mcf2l, Rilpl1, Psmd8, Mex3a, Slc4a1, Gdi1, Jph3, Evl, Gnao1, Selenbp1, Chtf8, Dnali1,
Psd3, Rbm10, Ccdc182, Lrrc7, Il18bp, Popdc1, Cracdl, Rhobtb2, Gtf2i, Dhcr24, Telo2, Fam174c, Shmt2, E2f4, Acp2, Alpk3, Dlg4, Gnas, Arap3, Pfn1, Prph2, Serpinf1, Plpp1, Rasal3, Rgs7bp,
Fign, Arpc1b, Treml4, Parp1, Slc15a4, Hdac5, Gfpt2, Atg4b, Garem2, Dpys, Rims2, Fam81a, Pex6, Gpn3, Alas1, C2, Atf7ip2, Glo1, Tsr2, Rgs10, Cplx2, Irf9, Cntnap4, U2af2, Vasp,
Dhrs9, Cimip2b, Stxbp2, Tln1, Ptprf, Hspa4, Cmya5, Ccdc89, Cct3, Nfam1, Cbfb, Zswim8, Mfsd6, Slc16a8, Ctla4, Arpc1a, Paqr5, Sh3gl2, Sema7a, Clip2, Meikin, Colgalt1, Ildr2, Epb41, Ptbp1,
Dot1l, Septin4, Cnn3, Adamts4, Lilra5, Gpsm1, Cacng4, Lpar5, Kcna2, Cct5, Pdpn, App, Mlip, Laptm4b, Pdzd4, Naa20, Taf6, Tfpi, Negr1, Phgdh, Kalrn, Ckb, Mea1, Pkn1, Ppp1ca,
Tex30, Tmem200c, Cnpy3, Fgl1, Cacna1d, Rasgef1c, Steap1, Sirt7, Apba2, Cd53, Pgam2, Med12l, Sptb, Jakmip2, Pdzrn4, Arl6ip5, Cyth3, Cnpy4, Mov10l1, Pnpo, Glyr1, P2ry12, Gnb4, Ly6k, Hspb8,
Cecr2, Cracd, Plvap, Apbb1ip, Brinp2, Nrxn1, Kif5a, Prrt3, Rcn3, Ftcd, Dennd4b, Rnpep, Ormdl3, Get3, Miga2, Agmat, Milr1, Ets1, Zbtb8b, Olfm1, Lrig1, Pih1d1, Fstl5, Plscr4, Trpm4,
Plppr4, Brox, Ppp2r2b, Lonrf2, Ikzf3, Rasal2, Mobp, Pi4kb, Gpr137b, Nap1l1, Plp1, Bcas1, Meis1, Pinlyp, Selenow, Slc12a4, Mast3, Fgf1, Pparg, Mlc1, Cnksr3, Khsrp, Arid3a, Upf1, Emilin1,
Hecw1, Prickle2, Vstm2a, Cap1, Stag3, Aldh16a1, Rbm19, Tesl2, Atp2b2, Inppl1, Cd180, Tada3, Chst1, Kif5c, Tanc1, Ifngr1, Prrg4, Rassf10, Fut1, Cacnb4, Samsn1, Ccar2, E2f6, Mtcl3, Dscam,
Crocc, Chl1, Nefh, Ass1, Lasp1, Hgs, Lix1, Olfml3, Fam13c, Vdac1, Gak, Fat3, Gpr17, Plpp7, Arhgef17, Klrd1, Nacc1, Psat1, Afap1, Scg3, Nckap1, Tbk1, Kcnb1, Efemp2, Zcchc2,
Erich5, Cdh19, Sema3c, Trappc14, Mef2c, Ptprd, Plek, Camsap1, Ppp2r2c, Camk1, Mrc2, Camta2, Csk, Trim58, Dlc1, Tyk2, Tmc7, Dpp9, Map2, Ctnna2, Tln2, Lat2, Pdlim7, Acsl6, Sntg1,
Mst1r, Msln, Itgal, Srrt, Kank2, Ist1, Me2, Klhl33, Tlnrd1, Cdh12, Adgre5, Igf2bp3, Snx3, Slc1a2, Edc4
